homatropine-1684
Homo sapiens, Harmonizome dataset CMAP Signatures of Differentially Expressed Genes for Small Molecules

Set type: small molecule perturbation
Association: gene-small molecule associations by differential expression of gene following small molecule perturbation
Measurement: gene expression by microarray

Increased expression (100):
ING1, FH, GLRX, MVD, G3BP1, VEZT, UNKL, PDK2, ARTN, SPG21, PCDH7, SERBP1, BLZF1, ZBTB1, DGAT1, ZNF324, TCHH, SH3BP5, FLOT1, CD302, MAST2, LZTR1, CALR, CATSPERZ, MED14,
HAUS6, FAM168A, SOAT1, CAVIN1, PLK4, TANC2, ZNF862, S100A11, LRRFIP1, TRIB2, TMEFF1, RALB, MBD4, RNF14, RPS2, HIP1, MCOLN3, NT5E, ICAM4, GUSBP3, ZNF227, TBC1D5, MSH3, PBX2, LMAN1,
PCIF1, ITPR1, ZKSCAN5, ATP2A3, ZNF639, TRIM44, MAPKAPK2, FBXO11, CHST7, PTBP3, LEPR, SLC26A6, MED23, TMEM97, UNC45A, SLC4A7, TNFAIP1, RECQL5, GOSR2, PSPH, LAMB1, CEP68, GNL3LP1, GPALPP1, SNX1,
PCDHB13, DHX34, WDR1, INPP5B, ADK, TRIM2, UBOX5, KRAS, GREB1, B4GALT5, NF1, GTF2F2, STX7, UPK3B, BCKDHB, EP400, AK2, TSPAN9, CDC25C, ZCCHC24, NDRG4, PDCD4, ACTN4, CAMKMT, SEMA4A

Decreased expression (98):
A4GALT, ACSF2, ADTRP, AEN, AFAP1, ALG12, ALOX15, ANKEF1, APOD, B3GALT4, BCORL1, C14orf93, C6orf47, CASZ1, CCDC9, CCNT1, CIDEC, CLCF1, CLCN2, CNP, CSF1R, CUEDC1, DBF4B, DDIT3, DHX35,
DNAH17, DUSP8, DYSF, EPPK1, FAAH, FAM131A, FAM184A, FBXO2, FBXW12, FHOD1, FLCN, FLT4, FURIN, GBF1, GBP2, GPATCH2L, GTF3C5, HAUS2, HOXA4, IDI2-AS1, IL17RA, IL1RAPL2, IPPK, IRF1, KDM5C,
KIF13B, KREMEN2, LMBR1L, LONRF3, MACF1, MAP3K20, MAP3K6, METTL25B, MICAL1, MINDY3, MPP3, MTRF1, MUC3A, MYO1E, OGFRL1, PADI1, PGPEP1, PHLDA3, PIGN, PMEL, POLH, PRSS16, RAB3A, RAB3IL1, RNF121,
RNF122, RNF19A, RNF2, RNF39, SH2B3, SHARPIN, SKIC2, SLC16A6, SLC25A23, SLC9A2, SMA4, SND1-IT1, SOX12, SP1, SPSB1, STAG3, STAG3L1, TESC, TRAIP, USP19, USP27X, ZNF205, ZNF672
